# CRCGN009_HEPG2_24H:M02

Organism: Homo sapiens
Source: Harmonizome dataset Carcinogenome Chemical Perturbation Carcinogenicity Signatures
Set type: small molecule perturbation
Association: gene-small molecule perturbation associations by differential expression of gene following small molecule perturbation
Measurement: gene expression by L1000 assay

di(2-ethylhexyl)phthalate 20.0 um perturbation at 24 h in HEPG2 (Carcinogenome)

Increased expression (30):
- LCN2 (lipocalin 2)
- STIMATE (STIM activating enhancer)
- INPP4B (inositol polyphosphate-4-phosphatase type II B)
- AMDHD2 (amidohydrolase domain containing 2)
- NOTCH1 (notch receptor 1)
- HLA-DMA (major histocompatibility complex, class II, DM alpha)
- UBQLN2 (ubiquilin 2)
- CHMP6 (charged multivesicular body protein 6)
- CIAO3 (cytosolic iron-sulfur assembly component 3)
- DYNLT3 (dynein light chain Tctex-type 3)
- RRS1 (regulator of ribosome synthesis 1)
- SNX7 (sorting nexin 7)
- GATA3 (GATA binding protein 3)
- PLCB3 (phospholipase C beta 3)
- BACE2 (beta-secretase 2)
- EGF (epidermal growth factor)
- MAP3K4 (mitogen-activated protein kinase kinase kinase 4)
- RPL39L (ribosomal protein L39 like)
- ABCC5 (ATP binding cassette subfamily C member 5)
- ATP11B (ATPase phospholipid transporting 11B (putative))
- PEX11A (peroxisomal biogenesis factor 11 alpha)
- LPAR2 (lysophosphatidic acid receptor 2)
- CDK19 (cyclin dependent kinase 19)
- CCNF (cyclin F)
- BIRC7 (baculoviral IAP repeat containing 7)
- APOBEC3F (apolipoprotein B mRNA editing enzyme catalytic subunit 3F)
- NOSIP (nitric oxide synthase interacting protein)
- SRC (SRC proto-oncogene, non-receptor tyrosine kinase)
- HLA-DRA (major histocompatibility complex, class II, DR alpha)
- NPDC1 (neural proliferation, differentiation and control 1)

Decreased expression (28):
HERPUD1, CASP7, HEATR1, FBXL12, ANKRD10, TARBP1, ZDHHC6, SLC7A5, DUSP6, OXA1L, TLR4, DHRS7, LAP3, GNAS, HMG20B, PCNA, SCAND1, ZNF586, CNDP2, FAIM, ST6GALNAC2, DNTTIP2, EIF5, NRIP1, IARS2,
PLEKHJ1, LDHD, CSK
